Organism: Mus musculus (genes given as human orthologs)
Source: Harmonizome dataset RummaGEO Gene Perturbation Signatures
Set type: gene perturbation
Association: gene-gene perturbation associations by differential expression of genes across RNA-seq samples from NCBI GEO
Measurement: gene expression by RNA-seq

Increased expression (964):
ABAT, ABCA1, ABCA9, ABCC3, ABCG1, ABHD15, ABLIM2, ABR, ACCS, ACOX1, ACSF2, ACTR8, ACVR1B, ACY3, ADCY7, ADGRG1, ADGRG3, ADGRV1, ADRB2, AFAP1L1, AFDN, AFF3, AGO4, AHR, AIRE,
AKAP13, AKAP6, AKAP9, ALCAM, ALDH1B1, ALDOC, ALG2, AMIGO2, AMN1, ANGPT1, ANKRD12, ANKRD27, ANXA1, AOX1, AP3M2, APPL2, ARAP2, ARGLU1, ARHGAP18, ARHGAP23, ARHGAP26, ARHGAP6, ARHGEF10L, ARHGEF2, ARHGEF25,
ARHGEF5, ARID4B, ARID5A, ARID5B, ARL4A, ARL4C, ARMC3, ARMCX1, ARMCX3, ART4, ASB13, ATN1, ATOSA, ATOSB, ATP2A1, ATP2B4, ATP6V0A1, ATP8A1, ATP8B4, ATXN1, ATXN7, ATXN7L1, AUTS2, AVL9, B2M,
B3GALT2, B3GNT5, B4GALNT4, BACH2, BAZ2B, BCAS3, BCL2, BCL2L14, BCL2L2, BFSP2, BHLHE40, BICD1, BIN1, BIRC2, BLOC1S2, BLTP1, BMF, BNIP3L, BPIFC, BRWD1, BST1, BTG1, BTK, BTNL9, C19orf12,
C1orf54, C1QA, C1QB, C1QC, C4orf50, C5orf34, C6orf132, CA2, CACNA2D4, CAGE1, CALCOCO1, CAMK1, CAMK2A, CAPG, CAPN5, CARD6, CARNS1, CASP6, CAV2, CBLB, CCDC125, CCDC17, CCDC171, CCDC180, CCDC8,
CCDC85A, CCDC9B, CCND2, CCNL1, CCRL2, CD180, CD19, CD1D, CD24, CD244, CD274, CD34, CD36, CD37, CD3G, CD44, CD48, CD53, CD55, CD7, CD79B, CD82, CD93, CDC42EP3, CDK17,
CDK19, CDK6, CDKL4, CDKN1A, CDKN1B, CDKN2B, CDS1, CEP68, CEP95, CERS4, CFAP141, CFLAR, CHD2, CHD6, CHD9, CHIT1, CHRNB1, CHST11, CIMAP1B, CISH, CKAP4, CLCF1, CLDN2, CLDND2, CLEC4D,
CLEC4E, CLK1, CLNK, CNGB1, CNOT12, CNRIP1, COL17A1, CORO2A, CORO7, COX6B2, COXFA4L3, CPA3, CPEB4, CREBBP, CREBL2, CREBRF, CROT, CSF1R, CSMD1, CST7, CTSC, CTSG, CTSO, CXXC5, CYFIP1,
CYP19A1, CYP1B1, CYSLTR2, CYTH4, DAPK1, DAPP1, DENND2D, DENND5A, DEPTOR, DGKA, DGUOK, DHRS3, DHX58, DIAPH2, DISP1, DLG1, DLGAP4, DNAAF9, DNAH8, DNAI4, DNAJB14, DNAJB2, DNAJB4, DNAJB9, DNAJC6,
DNMBP, DOCK10, DOCK6, DPP4, DSCAM, DST, DTX1, DTX3, DTX3L, DTX4, DUSP1, DUSP2, DUSP6, DYNLT3, DYRK2, DYRK4, DZIP1, EBI3, EDNRA, EEF2K, EEIG1, EFHC1, EIF4E3, ELK3, EMILIN2,
EML2, EMP1, ENG, ENHO, ENTPD1, ENTREP3, EPB41L4B, EPCAM, ERBIN, ERG, ERN1, ESR1, ETV6, EVI2A, EVI2B, EVPL, EXOC3L1, EXOC6B, EZH1, F2R, FADS3, FAM114A1, FAM117A, FAM131A, FAM13B,
FAM20A, FAM234A, FAM3B, FAM43A, FBP1, FBXL17, FBXL20, FBXO11, FCHO2, FES, FFAR2, FGD2, FGF11, FGF3, FGFR1, FHL2, FILIP1L, FLT4, FMO5, FNDC1, FNDC3A, FOS, FOSB, FOXD2, FOXN3,
FOXO3, FOXP1, FRAT2, FRMD4A, FRMD4B, FRMD6, FUT7, FUT8, FXYD5, FZD1, FZR1, GAB1, GAB2, GABBR1, GALNT11, GBA1, GFOD1, GGT5, GLB1L, GLIPR1, GLIS3, GLS, GLT8D2, GM2A, GMFG,
GNA15, GNG2, GOLM1, GP9, GPBP1, GPC2, GPR137B, GPR157, GPR160, GPR171, GPR18, GPR37, GPR65, GPR68, GPRC5B, GPRIN3, GRAMD1A, GRAMD1C, GRIA3, GRIFIN, GRINA, GRM5, GSAP, GSDMD, GTPBP2,
GUCY1A1, GYS1, GZMB, H2AC25, HAAO, HACD4, HBP1, HDX, HECTD2, HELZ2, HERC3, HERPUD2, HES1, HEYL, HHEX, HID1, HIF3A, HLA-DOB, HMG20A, HMGN3, HOXA10, HRH2, HSD11B1, HSF2BP, ID2,
IER3, IFI27L2, IFIH1, IFNG, IGF2BP1, IKZF4, IL10, IL10RA, IL12A, IL13RA1, IL15, IL17RA, IL17RB, IL2RA, IL31RA, IL4R, IMPACT, INPP1, INPP4A, INSR, INTS6L, IPCEF1, IQSEC2, IRF2, IRF7,
IRF9, ISG20, ITGA9, ITGAM, ITGAX, ITGB4, ITGB7, IZUMO4, JAK1, JMJD1C, JRKL, JUN, KAT2B, KBTBD11, KCNG2, KCNIP3, KCNK5, KCTD12, KCTD14, KCTD18, KDM3A, KDM5B, KDM7A, KIAA1671, KIF17,
KIT, KLC3, KLF3, KLF4, KLF6, KLHL14, KLHL24, KLK8, KMT2A, KMT2C, KMT2E, KMT5B, KRIT1, LAMB3, LAMP2, LAPTM4A, LATS2, LAX1, LDLRAD4, LEPROTL1, LETM2, LFNG, LGALS8, LIF, LMO2,
LMTK1, LPAR6, LPCAT2, LPIN1, LPP, LRIG2, LRP1, LRP12, LRRC25, LRRN3, LTBP3, LXN, LYL1, LYPD3, LYPD6B, MACF1, MAFB, MAML2, MAML3, MANBA, MAP3K8, MAP7, MAPKAPK3, MARCHF7, MASP1,
MC5R, MCHR1, MCL1, MCTP1, MCTP2, MCUB, MDFI, MDFIC, MDGA1, MDM4, MED12L, MED13L, MED7, MEGF8, MEIS1, METAP1D, MGAT4A, MGST1, MICALL2, MIER1, MILR1, MIMS2, MLKL, MMP2, MOB3C,
MPP1, MPP2, MPZL2, MST1R, MTURN, MUC13, MYB, MYCBP2, MYCN, MYL10, MYL12B, MYL4, MYLIP, MYLK, MYO1F, MYO1H, NABP1, NAPSA, NBDY, NCF1, NCF4, NCKAP5, NCOA2, NEB, NEURL3,
NFAM1, NFAT5, NFATC2, NFE2, NFIA, NFKBIZ, NIBAN1, NKG7, NKX2-8, NLRC3, NLRC5, NOD1, NOL4L, NOTCH3, NPC1, NRIP1, NRROS, NRXN1, NT5C2, NTNG2, NUDT7, NWD1, NXPE3, NYNRIN, OAS3,
OCEL1, OCRL, OGFRL1, OGT, OTOS, OTUD1, P2RY13, P2RY14, PAG1, PAK6, PAN3, PAQR5, PAQR8, PARP12, PARP14, PARP16, PARP3, PARP4, PARP8, PARP9, PATJ, PBX1, PBX4, PCDHB14, PCF11,
PCGF5, PCK2, PCMTD1, PCMTD2, PCNX1, PDE11A, PDE7A, PDGFRB, PDK2, PEAR1, PELI1, PFKFB4, PFN2, PGF, PGLYRP2, PGPEP1, PHACTR2, PHC3, PHETA2, PHF21A, PHKB, PHLDB1, PIGC, PIGN, PIK3AP1,
PIK3CD, PIK3IP1, PIM1, PIPOX, PITPNC1, PITPNM1, PKD2L2, PLAAT3, PLAC8, PLCB2, PLCG1, PLD4, PLEK, PLEKHA5, PLEKHA7, PLEKHG3, PLGRKT, PLPP6, PLSCR4, PLXDC2, PLXND1, PMEPA1, PMFBP1, PNISR, PNMA8C,
PNPLA7, PNRC1, POU2F2, PPP1R12A, PPP1R3D, PPP1R9B, PPP2R3A, PPP3CA, PPT1, PRELID2, PRKCA, PRNP, PRPF39, PRPS1L1, PRRG4, PSD3, PTEN, PTGER2, PTP4A1, PTPN22, PTPRE, PTPRN, PTS, PXDC1, PYGL,
QPRT, RAB11FIP5, RAB27A, RAB2B, RAB37, RAB38, RAB44, RAB6B, RABGAP1L, RAI14, RALGPS1, RANBP6, RAPGEF2, RASAL3, RASGRF2, RASL10A, RBFOX2, RBM39, RBM5, RBP1, RCN1, RCSD1, RDH10, REL, RELCH,
REPIN1, RESF1, RETREG1, REXO5, RGS1, RGS18, RGS2, RGS9BP, RHBDD2, RHBDF2, RIGI, RIPOR2, RIPPLY1, RLF, RNASE4, RNASEL, RNF11, RNF111, RNF122, RNF13, RNF130, RNF135, RNF138, RNF180, RNF182,
RNF213, RNF38, ROBO3, RPGRIP1, RPS6KA2, RSBN1L, RSRP1, RUNX1, RUNX2, RUNX3, RXFP1, S100A10, S100A11, S1PR3, SAMD14, SAMD9L, SCAI, SCIN, SCN4B, SEC11C, SELENON, SELENOP, SELENOS, SELL, SEMA4A,
SEPTIN4, SERINC1, SERINC3, SESTD1, SEZ6L, SFT2D2, SFXN3, SGK1, SGK3, SH2D5, SH3BP5, SHISA5, SLC12A6, SLC12A7, SLC16A7, SLC18A2, SLC24A3, SLC25A27, SLC25A36, SLC25A45, SLC25A53, SLC26A11, SLC29A3, SLC30A7, SLC35B3,
SLC35D3, SLC38A9, SLC39A11, SLC39A4, SLC40A1, SLC45A4, SLC66A3, SLC9A2, SLCO2B1, SLITRK4, SMAD7, SMAP2, SMIM14, SMIM24, SMIM3, SMOX, SNAPIN, SNN, SNX10, SNX14, SNX30, SNX9, SOCS2, SOCS3, SOCS5,
SOCS6, SOX4, SPAG6, SPECC1, SPI1, SPIB, SPNS2, SPNS3, SPTY2D1, SRGN, SSH3, SSTR2, ST3GAL2, ST8SIA6, STARD10, STAT1, STAT3, STAT4, STON2, STX16, SUCO, SUN2, SUPT20H, SUSD1, SYAP1,
SYNDIG1L, SYPL1, SYT14, SYTL1, SYTL2, SYTL3, SYTL4, TACC1, TACSTD2, TAGAP, TAL1, TAPBP, TAPT1, TASL, TBC1D2, TBC1D30, TBC1D4, TBC1D8, TBC1D9B, TBCEL, TBKBP1, TBX2, TBX6, TBXAS1, TCF25,
TCF7L2, TCN2, TCP11L2, TCTA, TDRD7, TEAD2, TEC, TEF, TEP1, TES, TFR2, TGFBR2, TGFBR3, TGIF1, THEMIS2, THRB, THSD1, TIA1, TIFA, TIPE2, TK2, TLE4, TLR6, TLR8, TM6SF1,
TMEM106B, TMEM121, TMEM131, TMEM140, TMEM150B, TMEM154, TMEM176A, TMEM176B, TMEM230, TMEM40, TMEM64, TMEM71, TMEM8B, TMPRSS7, TMSB4X, TMTC2, TNF, TNFAIP3, TNFRSF13B, TNFRSF1B, TNFSF10, TNIK, TNS3, TOB1, TOB2,
TOX3, TPD52, TRAF3IP2, TRAF3IP3, TRAFD1, TRAT1, TREM1, TREML2, TRH, TRIM14, TRIM16, TRIM21, TRIM26, TRIM58, TRIM6, TRIM68, TRPA1, TSC22D1, TSHZ2, TSLP, TSPAN13, TSPAN2, TSPAN9, TSPYL1, TTC14,
TTYH2, TULP4, TUT7, TXNIP, TYROBP, UBA7, UBE2L6, UBE2W, UBN2, UBQLNL, UGCG, UNC93B1, UNKL, USP11, USP48, USP54, UTRN, VAMP5, VAV3, VIM, VPREB1, VPS13B, VPS13D, VPS54, WASL,
WDFY3, WDFY4, WDR13, WLS, WNT9A, XAF1, XBP1, YPEL1, YPEL2, YPEL3, YPEL5, ZBTB10, ZBTB20, ZBTB4, ZC3H7A, ZCCHC2, ZCCHC24, ZCCHC7, ZDHHC17, ZEB2, ZFAND5, ZFAND6, ZFP36L1, ZFP36L2, ZFYVE28,
ZMAT1, ZMYM2, ZNF182, ZNF287, ZNF385A, ZNF467, ZNF608, ZNF652, ZNF654, ZNF704, ZNF831, ZSWIM6, ZUP1, ZYX

Gene set: GSE129244_0_v_1_lmo2_mouse
wild type dn4 replicate cd4 cells cell subtype vs lmo2tg ldb1 ko dn2/3 replicate cd4 cells cell subtype (RummaGEO, )
Study: GSE129244
Link: https://rummageo.com/term-search?q=GSE129244
